Set: CPC001 HA1E 24H-emd 41000-10.0
Species: Homo sapiens
Database: Enrichr library LINCS L1000 Chem Pert
Set type: genes differentially expressed after treatment with a drug or compound
Resource: https://clue.io/

Up-regulated or higher (25):
ANXA11 ATP6V0E1 BBS4 CALY CDC42BPA CDH2 DECR2 DLGAP2 DLGAP4 EIF1AX FUBP1 GADD45B HEMK1 HES1 INTS3 KARS1 KCNJ12 LDHC MAB21L1 NRG1 OLFML2B PIK3R4 PUS7L TGM1 XK

Down-regulated or lower (22):
ABHD2, ACOX1, ADAM23, ANK2, CDHR1, DBI, DDX4, DICER1, DIDO1, FGFR4, GP2, ITGB3BP, KLK13, MTCL1, PLEKHH3, RAB3GAP1, TDRD3, TMEM165, TRPV6, XBP1, ZBTB35, ZNF768
